Gene set: GSE119973_5_v_1_phf6_mouse
Species: Mus musculus (genes given as human orthologs)
Database: Harmonizome dataset RummaGEO Gene Perturbation Signatures
Description: wt c99f strain c57bl/6 cortex age p0 vs phf6 ko strain c57bl/6 cortex age p0 (RummaGEO, )
Study: GSE119973
Link: https://rummageo.com/term-search?q=GSE119973
Set type: gene perturbation
Association: gene-gene perturbation associations by differential expression of genes across RNA-seq samples from NCBI GEO
Measurement: gene expression by RNA-seq

Increased expression (10):
ATP6V1A, CXCL14, ELFN2, ENOX2, HSD17B7, LINGO3, NAB2, OLFM3, RGS4, RPAP1
